# LJP007 HCC515 24H-vandetanib-10

Organism: Homo sapiens
Source: Enrichr library LINCS L1000 Chem Pert
Set type: genes differentially expressed after treatment with a drug or compound
Resource: https://clue.io/

Up-regulated or higher (121):
AARS1, ABHD4, ACLY, AGR2, AKR1C1, AKR1C2, ALDH1A1, ALDH3B1, AMACR, APOD, AQP1, ATP2B1, BPIFA1, BZW2, C14orf132, CA12, CALB1, CALCOCO1, CAPN1, CETN2, CFB, CFD, CLDN10, CPA3, CTSA,
CTSD, CUX1, CXCL5, CYB5A, CYP4B1, CYP51A1, DCTN1, DDC, DEFB1, DHCR7, DHX40, DMTF1, EIF4B, EPHX1, F13A1, FABP4, FGG, FOSL2, FTH1, FXYD2, GAA, GANAB, GPNMB, GPX4, GSTA1,
H2AC6, HCFC1R1, HDAC6, HLA-DQA1, HMGCR, HMGCS1, HMGN3, HMOX1, HSD17B11, IDS, INSIG1, KDELR1, KLHL24, LAMP2, LCN2, LEPROT, MAGED2, MAOB, MAPT, MARCHF6, MSMO1, MUC1, MXI1, NEAT1, NEU1,
NNMT, NPC2, NSDHL, NUPR1, PAIP1, PBXIP1, PDZK1, PDZK1IP1, PFN2, PLD3, PSAP, RABAC1, RARRES1, RB1CC1, RPL31, S100A14, S100P, SCD, SCNN1A, SELENOP, SERPINA1, SHC1, SLC1A1, SLPI, SNHG32,
SOD2, SQLE, SQSTM1, SRD5A1, SYT1, TAPBP, TCTN1, TFPI, TKT, TM7SF2, TPP1, TSC22D3, TTC3, TXNIP, TXNL4B, VAMP1, VAT1, VCAM1, VWF, WDTC1, WIPI1

Down-regulated or lower (87):
- AGPAT5 (1-acylglycerol-3-phosphate O-acyltransferase 5)
- ARL4C (ARF like GTPase 4C)
- CCL2 (C-C motif chemokine ligand 2)
- CCNA2 (cyclin A2)
- CCND1 (cyclin D1)
- CCND2 (cyclin D2)
- CDC20 (cell division cycle 20)
- CDC42 (cell division cycle 42)
- CDC45 (cell division cycle 45)
- CENPU (centromere protein U)
- CSE1L (chromosome segregation 1 like)
- CTNNAL1 (catenin alpha like 1)
- CTPS1 (CTP synthase 1)
- CXCL1 (C-X-C motif chemokine ligand 1)
- CXCL8 (C-X-C motif chemokine ligand 8)
- DDX21 (DExD-box helicase 21)
- DKK3 (dickkopf Wnt signaling pathway inhibitor 3)
- DNAJC9 (DnaJ heat shock protein family (Hsp40) member C9)
- DTL (denticleless E3 ubiquitin protein ligase adapter)
- DUSP2 (dual specificity phosphatase 2)
- DUSP4 (dual specificity phosphatase 4)
- DUSP6 (dual specificity phosphatase 6)
- EFEMP1 (EGF-like fibulin extracellular matrix protein 1)
- EPHB2 (EPH receptor B2)
- EZH2 (enhancer of zeste 2 polycomb repressive complex 2 subunit)
- FABP5 (fatty acid binding protein 5)
- FEN1 (flap structure-specific endonuclease 1)
- FJX1 (four-jointed box kinase 1)
- FOSL1 (FOS like 1, AP-1 transcription factor subunit)
- GINS1 (GINS complex subunit 1)
- GINS2 (GINS complex subunit 2)
- H2AX (H2A.X variant histone)
- HMGB2 (high mobility group box 2)
- HSPA8 (heat shock protein family A (Hsp70) member 8)
- HSPD1 (heat shock protein family D (Hsp60) member 1)
- IER3 (immediate early response 3)
- IL13RA2 (interleukin 13 receptor subunit alpha 2)
- ITGA4 (integrin subunit alpha 4)
- ITGA6 (integrin subunit alpha 6)
- LGALS1 (galectin 1)
- MCM10 (minichromosome maintenance 10 replication initiation factor)
- MCM2 (minichromosome maintenance complex component 2)
- MCM3 (minichromosome maintenance complex component 3)
- MCM6 (minichromosome maintenance complex component 6)
- ME2 (malic enzyme 2)
- MELK (maternal embryonic leucine zipper kinase)
- MGLL (monoglyceride lipase)
- MT1E (metallothionein 1E)
- MT1M (metallothionein 1M)
- MTHFD1 (methylenetetrahydrofolate dehydrogenase, cyclohydrolase and formyltetrahydrofolate synthetase 1)
- MYC (MYC proto-oncogene, bHLH transcription factor)
- NOLC1 (nucleolar and coiled-body phosphoprotein 1)
- NOP56 (NOP56 ribonucleoprotein)
- NPTX2 (neuronal pentraxin 2)
- NR4A2 (nuclear receptor subfamily 4 group A member 2)
- NT5E (5'-nucleotidase ecto)
- PCLAF (PCNA clamp associated factor)
- PCNA (proliferating cell nuclear antigen)
- PDGFRA (platelet derived growth factor receptor alpha)
- PHLDA1 (pleckstrin homology like domain family A member 1)
- PHLDA2 (pleckstrin homology like domain family A member 2)
- PLAT (plasminogen activator, tissue type)
- PNP (purine nucleoside phosphorylase)
- POLE2 (DNA polymerase epsilon 2, accessory subunit)
- POSTN (periostin)
- PPIC (peptidylprolyl isomerase C)
- PRSS2 (serine protease 2)
- RAD51C (RAD51 paralog C)
- RBP1 (retinol binding protein 1)
- RFC2 (replication factor C subunit 2)
- RGS2 (regulator of G protein signaling 2)
- RRM2 (ribonucleotide reductase regulatory subunit M2)
- SLBP (stem-loop histone mRNA binding protein)
- SLC16A3 (solute carrier family 16 member 3)
- SLC35F2 (solute carrier family 35 member F2)
- SLC43A3 (solute carrier family 43 member 3)
- SLC5A3 (solute carrier family 5 member 3)
- SLC5A6 (solute carrier family 5 member 6)
- SPRY2 (sprouty RTK signaling antagonist 2)
- SPRY4 (sprouty RTK signaling antagonist 4)
- TFRC (transferrin receptor)
- TGFBI (transforming growth factor beta induced)
- TMEM123 (transmembrane protein 123)
- TPM1 (tropomyosin 1)
- TYMS (thymidylate synthetase)
- YRDC (yrdC N6-threonylcarbamoyltransferase domain containing)
- ZWINT (ZW10 interacting kinetochore protein)
